Organism: Homo sapiens
Source: Harmonizome dataset Tahoe Therapeutics Tahoe 100M Perturbation Atlas
Set type: drug perturbation
Association: gene-drug perturbation associations by differential expression of gene following drug perturbation
Measurement: gene expression by RNA-seq

Increased expression (100):
- CD44 (CD44 molecule (IN blood group))
- LMO7 (LIM domain 7)
- TGM2 (transglutaminase 2)
- MTSS1 (MTSS I-BAR domain containing 1)
- MEF2A (myocyte enhancer factor 2A)
- MYOF (myoferlin)
- ESYT2 (extended synaptotagmin 2)
- RAI14 (retinoic acid induced 14)
- ITGA2 (integrin subunit alpha 2)
- STC1 (stanniocalcin 1)
- H1-0 (H1.0 linker histone)
- PLEC (plectin)
- NFATC2 (nuclear factor of activated T cells 2)
- FLNB (filamin B)
- CLU (clusterin)
- EXT1 (exostosin glycosyltransferase 1)
- FOXO1 (forkhead box O1)
- TMSB4X (thymosin beta 4 X-linked)
- MYH9 (myosin heavy chain 9)
- KRT17 (keratin 17)
- TIMP3 (TIMP metallopeptidase inhibitor 3)
- EZR (ezrin)
- HLA-E (major histocompatibility complex, class I, E)
- MBNL1 (muscleblind like splicing regulator 1)
- EMP1 (epithelial membrane protein 1)
- KTN1 (kinectin 1)
- LOC112694756 (uncharaterized LOC112694756)
- AHNAK (AHNAK nucleoprotein)
- ERC2 (ELKS/RAB6-interacting/CAST family member 2)
- LRRFIP1 (LRR binding FLII interacting protein 1)
- NRIP1 (nuclear receptor interacting protein 1)
- GPRC5A (G protein-coupled receptor class C group 5 member A)
- EEF2 (eukaryotic translation elongation factor 2)
- IFIT2 (interferon induced protein with tetratricopeptide repeats 2)
- ARHGAP21 (Rho GTPase activating protein 21)
- FTH1 (ferritin heavy chain 1)
- IFIT3 (interferon induced protein with tetratricopeptide repeats 3)
- HSP90AB1 (heat shock protein 90 alpha family class B member 1)
- DHRS3 (dehydrogenase/reductase 3)
- RERE (arginine-glutamic acid dipeptide repeats)
- FNDC3B (fibronectin type III domain containing 3B)
- STAU1 (staufen double-stranded RNA binding protein 1)
- ITCH (itchy E3 ubiquitin protein ligase)
- ATP1B1 (ATPase Na+/K+ transporting subunit beta 1)
- BZW1 (basic leucine zipper and W2 domains 1)
- B2M (beta-2-microglobulin)
- MACF1 (microtubule actin crosslinking factor 1)
- SQLE (squalene epoxidase)
- NAMPT (nicotinamide phosphoribosyltransferase)
- MBNL2 (muscleblind like splicing regulator 2)
- NDRG1 (N-myc downstream regulated 1)
- ANKRD33B (ankyrin repeat domain 33B)
- P4HA1 (prolyl 4-hydroxylase subunit alpha 1)
- KMT2E (lysine methyltransferase 2E (inactive))
- ANXA2 (annexin A2)
- BHLHE40 (basic helix-loop-helix family member e40)
- ARRDC3 (arrestin domain containing 3)
- AOPEP (aminopeptidase O (putative))
- CALU (calumenin)
- PDE4D (phosphodiesterase 4D)
- PGK1 (phosphoglycerate kinase 1)
- IQGAP1 (IQ motif containing GTPase activating protein 1)
- TRIO (trio Rho guanine nucleotide exchange factor)
- COPB1 (coat protein complex I subunit beta 1)
- ITGB4 (integrin subunit beta 4)
- SLK (STE20 like kinase)
- RAB22A (RAB22A, member RAS oncogene family)
- DSTN (destrin, actin depolymerizing factor)
- UBE2H (ubiquitin conjugating enzyme E2 H)
- BCL2L1 (BCL2 like 1)
- PRRC2C (proline rich coiled-coil 2C)
- IGFBP6 (insulin like growth factor binding protein 6)
- ERO1A (endoplasmic reticulum oxidoreductase 1 alpha)
- SOD2 (superoxide dismutase 2)
- ENO1 (enolase 1)
- RPS6KA3 (ribosomal protein S6 kinase A3)
- JMJD1C (jumonji domain containing 1C)
- PPFIBP1 (PPFIB scaffold protein 1)
- PTK2 (protein tyrosine kinase 2)
- SLC5A3 (solute carrier family 5 member 3)
- RFX2 (regulatory factor X2)
- ETS2 (ETS proto-oncogene 2, transcription factor)
- LMNA (lamin A/C)
- GNB1 (G protein subunit beta 1)
- YWHAZ (tyrosine 3-monooxygenase/tryptophan 5-monooxygenase activation protein zeta)
- PTPN12 (protein tyrosine phosphatase non-receptor type 12)
- CEMIP (cell migration inducing hyaluronidase 1)
- SPAG9 (sperm associated antigen 9)
- FAM107B (family with sequence similarity 107 member B)
- SCD (stearoyl-CoA desaturase)
- ATP2B4 (ATPase plasma membrane Ca2+ transporting 4)
- ABTB2 (ankyrin repeat and BTB domain containing 2)
- PTPN14 (protein tyrosine phosphatase non-receptor type 14)
- SFTPA2 (surfactant protein A2)
- CBFA2T2 (CBFA2/RUNX1 partner transcriptional co-repressor 2)
- KCNK1 (potassium two pore domain channel subfamily K member 1)
- SIK3 (SIK family kinase 3)
- MINDY2 (MINDY lysine 48 deubiquitinase 2)
- TPM3 (tropomyosin 3)
- ANXA1 (annexin A1)

Decreased expression (100):
- IL1RAPL1 (interleukin 1 receptor accessory protein like 1)
- TMSB10 (thymosin beta 10)
- RPS12 (ribosomal protein S12)
- RPLP2 (ribosomal protein lateral stalk subunit P2)
- RPS3 (ribosomal protein S3)
- TPT1 (tumor protein, translationally-controlled 1)
- RPL37A (ribosomal protein L37a)
- RPS19 (ribosomal protein S19)
- RPS29 (ribosomal protein S29)
- HMGA2 (high mobility group AT-hook 2)
- HNRNPH1 (heterogeneous nuclear ribonucleoprotein H1)
- SULF1 (sulfatase 1)
- HSPA5 (heat shock protein family A (Hsp70) member 5)
- FUT8 (fucosyltransferase 8)
- YWHAB (tyrosine 3-monooxygenase/tryptophan 5-monooxygenase activation protein beta)
- WSB1 (WD repeat and SOCS box containing 1)
- KCNMA1 (potassium calcium-activated channel subfamily M alpha 1)
- ACTG1 (actin gamma 1)
- SLC35F3 (solute carrier family 35 member F3)
- EGR1 (early growth response 1)
- RPS21 (ribosomal protein S21)
- RPL11 (ribosomal protein L11)
- PTMA (prothymosin alpha)
- RPS25 (ribosomal protein S25)
- CSMD2 (CUB and Sushi multiple domains 2)
- RPL36 (ribosomal protein L36)
- ID1 (inhibitor of DNA binding 1)
- RPLP1 (ribosomal protein lateral stalk subunit P1)
- RPL7A (ribosomal protein L7a)
- RPS16 (ribosomal protein S16)
- RPL28 (ribosomal protein L28)
- UQCRB (ubiquinol-cytochrome c reductase binding protein)
- RPS23 (ribosomal protein S23)
- INTS6 (integrator complex subunit 6)
- RPS24 (ribosomal protein S24)
- POMP (proteasome maturation protein)
- RPL31 (ribosomal protein L31)
- SLC38A2 (solute carrier family 38 member 2)
- RPS27A (ribosomal protein S27a)
- HERPUD1 (homocysteine inducible ER protein with ubiquitin like domain 1)
- HNRNPA2B1 (heterogeneous nuclear ribonucleoprotein A2/B1)
- RPS6 (ribosomal protein S6)
- RPL37 (ribosomal protein L37)
- RPS20 (ribosomal protein S20)
- DPYD (dihydropyrimidine dehydrogenase)
- IFI6 (interferon alpha inducible protein 6)
- ABI3BP (ABI family member 3 binding protein)
- RPL9 (ribosomal protein L9)
- RPL30 (ribosomal protein L30)
- RPL38 (ribosomal protein L38)
- PKM (pyruvate kinase M1/2)
- RPS11 (ribosomal protein S11)
- SH3BGRL3 (SH3 domain binding glutamate rich protein like 3)
- RPL19 (ribosomal protein L19)
- EIF2S2 (eukaryotic translation initiation factor 2 subunit beta)
- HIVEP3 (HIVEP zinc finger 3)
- RPS8 (ribosomal protein S8)
- ENO2 (enolase 2)
- HNRNPD (heterogeneous nuclear ribonucleoprotein D)
- ANO1 (anoctamin 1)
- GBE1 (1,4-alpha-glucan branching enzyme 1)
- TIMP2 (TIMP metallopeptidase inhibitor 2)
- CTSD (cathepsin D)
- PLXNA2 (plexin A2)
- ADIRF (adipogenesis regulatory factor)
- IFITM3 (interferon induced transmembrane protein 3)
- CAP1 (cyclase associated actin cytoskeleton regulatory protein 1)
- LAMB3 (laminin subunit beta 3)
- RPL36A (ribosomal protein L36a)
- CST3 (cystatin C)
- RPS17 (ribosomal protein S17)
- OGDH (oxoglutarate dehydrogenase)
- S100A11 (S100 calcium binding protein A11)
- RGS4 (regulator of G protein signaling 4)
- RPL35A (ribosomal protein L35a)
- ABLIM3 (actin binding LIM protein family member 3)
- DUSP5 (dual specificity phosphatase 5)
- DIAPH3 (diaphanous related formin 3)
- AHI1 (Abelson helper integration site 1)
- CMTM7 (CKLF like MARVEL transmembrane domain containing 7)
- HERC4 (HECT and RLD domain containing E3 ubiquitin protein ligase 4)
- SMYD3 (SET and MYND domain containing 3)
- DNAJC18 (DnaJ heat shock protein family (Hsp40) member C18)
- RAD51B (RAD51 paralog B)
- ARPC5 (actin related protein 2/3 complex subunit 5)
- LGR6 (leucine rich repeat containing G protein-coupled receptor 6)
- ERI2 (ERI1 exoribonuclease family member 2)
- RAB7A (RAB7A, member RAS oncogene family)
- OCIAD2 (OCIA domain containing 2)
- RPS15 (ribosomal protein S15)
- MT2A (metallothionein 2A)
- ADAMTS6 (ADAM metallopeptidase with thrombospondin type 1 motif 6)
- NLRC5 (NLR family CARD domain containing 5)
- COX7B (cytochrome c oxidase subunit 7B)
- AFG2A (AAA ATPase AFG2A)
- DDIT3 (DNA damage inducible transcript 3)
- MICAL2 (microtubule associated monooxygenase, calponin and LIM domain containing 2)
- SLC25A5 (solute carrier family 25 member 5)
- OFD1 (OFD1 centriole and centriolar satellite protein)
- CNRIP1 (cannabinoid receptor interacting protein 1)

Gene list: Oleic acid_Hs 766T
Oleic acid perturbation in Hs 766T cell line (Tahoe Therapeutics)
